# ADH7

Organism: Homo sapiens
Source: Harmonizome dataset LINCS L1000 CMAP CRISPR Knockout Consensus Signatures
Set type: gene perturbation
Association: gene-gene associations by differential expression of gene A following perturbation of gene B
Measurement: gene expression by L1000 assay

alcohol dehydrogenase 7 (class IV), mu or sigma polypeptide. This gene encodes class IV alcohol dehydrogenase 7 mu or sigma subunit, which is a member of the alcohol dehydrogenase family. Members of this family metabolize a wide variety of substrates, including ethanol, retinol, other aliphatic alcohols, hydroxysteroids, and lipid peroxidation products. The enzyme encoded by this gene is inefficient in ethanol oxidation, but is the most active as a retinol dehydrogenase; thus it may participate in the synthesis of retinoic acid, a hormone important for cellular differentiation. The expression of this gene is much more abundant in stomach than liver, thus differing from the other known gene family members. Alternative splicing results in multiple transcript variants. [provided by RefSeq, Oct 2009] (NCBI Entrez Gene Database, 131)

Increased expression (250):
XIC, CDCA4, ADI1, GNAS, BLTP2, SMC1A, IFITM3, SERPINA1, SCNN1A, KRT18, THBS1, LSR, SPINT2, PTGIS, PCNA, MSLN, VAMP8, RPL10, PTGS2, MYO5C, KRT7, GULP1, RB1, AOPEP, MBOAT7,
ARID4A, IFITM1, SIK1, TACSTD2, APLP2, PPP1R13B, COL4A5, ASS1, KRT8, TFPI2, GABRE, DEFB1, ANXA3, UCP2, C14orf132, KIF20A, IFITM2, SCGB2A1, EZR, DHRS2, KAZN, SPINK1, ENPP2, EPCAM, GOT1,
NEFH, NEAT1, TIMP1, DACH1, PEG3, SRC, AMOTL2, SLC25A6, EIF2S3, CPD, PXDN, MRPL19, H2AZ2, AHNAK2, RAD23B, IL1R1, ASNS, SYCP2, SOSTDC1, PUDP, AURKB, ZNF331, CD93, TM4SF1, JUP,
PRMT1, ADGRF5, POLR2D, DSTN, PDIA3, TMSB15A, ABCG1, MMP2, GATA6, DDX21, GALNT6, CCNB1, RUFY2, FIS1, GTF2H2B, PTP4A1, NR4A2, U2AF1, CPB1, MEX3D, KRT19, RTN2, SLC16A5, L1CAM, ACKR3,
HMGB3, CES1, CPS1, THSD7A, RCBTB2, GANAB, PCBP2, RGS4, NLRP2, OXA1L, PSAT1, SST, NPY, VPS72, CHGB, PDLIM1, HLA-DQA1, EDN3, SIRT3, IFI30, GUSBP3, GPI, PCP4, SLBP, FGB,
CLC, HYOU1, FLNB, MSL1, CXADR, CHP1, SPINT1, DICER1, CRABP2, DDX42, SARS1, ARMCX2, ARHGDIB, CYRIA, FRMD4B, LMO2, EFNA1, HUWE1, RFTN1, FBP1, BEX4, PCGF3, CRIP2, CD40, DYNC1H1,
GHITM, E2F2, UNC13B, ALDH18A1, TNFSF10, PAK1, TMBIM1, ESR1, DLST, HOXB2, VDAC1, HTR2B, PGD, FABP1, LMNB1, TMPO, EXT1, RHOB, MUC16, SOX11, TSEN2, ATIC, AMIGO2, ZNF232, LITAF,
CRABP1, GREB1, TAGLN2, MACROH2A1, MPZL2, PATJ, TYMS, SLC39A4, FN1, POGK, JUND, FNBP1L, TCIM, NKX2-1, NXN, PER3, SLC35E2B, AGTPBP1, CACNA1D, ZSCAN31, AGR2, HELLS, ISYNA1, SLPI, BSG,
AKR1C2, CELSR2, AHCY, APEX1, HSPA6, IL13RA2, DYNLL1, SNRPB, SRSF1, PDE10A, DSP, CHST15, MPC2, TACC2, IARS1, DAPK1, SEMA3B, CCN2, TUBB2A, MANSC1, PIK3C2B, UBE2G2, FLRT3, IER2, ACTB,
TNFAIP1, LIMCH1, OLFML3, SLC25A3, MYRF, ADSS2, HBEGF, ALDH7A1, TBL1X, RCOR1, INPP5A, GRHPR, DENND3, CTNNA1, GPRC5A, SCAF4, EFHD1, CA2, IGFBP5, MAVS, SLC34A2, SLIT2, F2RL1, ZNF573, CNTN1

Decreased expression (248):
NFKBIE, DIPK1A, EIF1AY, FABP4, LTF, RPS4Y1, KDM5D, HMGCS1, SERPINE2, SRPX, S100A8, DDX3Y, TMEM158, S100A7, TNFAIP6, IFI6, PIP, CXCL5, WASHC4, TIMM22, CSTA, TNFAIP3, SOX9, S100A9, RAB29,
IKBKE, BIRC3, CYP1B1, PTGER4, PLOD2, ZBTB18, CHI3L2, TIMP4, SYNM, FABP7, CXCL8, HERC6, PLPP3, IRF7, CXCL13, HERC5, TMX1, PHLDA1, TUBB2B, MT1X, PTPRZ1, BHLHE41, NT5E, SLC2A1, CSRP2,
AGT, TWF1, CCL20, GAL, TMT1A, TAP1, CD36, HSPA1A, ATP6V1D, KRT14, BCHE, SLC15A2, TBC1D4, KAT2B, CHST12, BBOX1, CHI3L1, CLCN3, LCP1, RELB, TSPO, PCOLCE2, CD44, PPP1R3C, PMP22,
HBD, EMP3, COQ8A, MLF1, CTNNB1, SERPINB5, NMB, H2BC5, ASPH, EAF2, TMEM87A, OAS1, MAGEA3, MATN2, MTCL1, DRAP1, PIM2, ZNF267, GPRC5B, SLC39A14, PIR, JMJD6, PARP8, ITGA7, PLIN2,
RUNX3, XYLT1, MMP7, CTSK, SPINK2, COCH, AMDHD2, MYB, CDC5L, NRN1, CCL19, PCSK5, LCK, TENT5A, NXT2, KMO, SPATS2L, HMG20B, CHST7, HSPA2, CDK14, IFIH1, GPM6B, CA12, IRF8,
GNG12, PDLIM4, BTN3A2, PDZK1IP1, GPM6A, G0S2, NCF1C, PRKD3, ADM, IL32, CD38, APOD, MDFIC, GFPT2, TLCD3A, SRD5A1, RBM34, SLC25A4, IL17RB, HILPDA, CD83, CAV1, ALAS2, CYP2J2, CXCL3,
ZNF589, SNAI2, STK17A, MSMO1, HS2ST1, NME3, SMS, HDAC9, TBXA2R, SLC6A8, SPRY1, MT3, SQLE, EEF1AKMT3, LTBP2, LXN, USP9Y, BTG1, AHSP, VSNL1, SOX10, C1GALT1, AIM2, HOPX, TMEM106B,
SERPINE1, NFIL3, MARCKSL1, POLR3G, ATOX1, SATB2, PRDX4, STEAP1, DGKZ, HBB, SNX10, ZNF274, GLRX, ZBTB16, KCNJ16, UQCRH, CRYAB, JARID2, PITX3, TRIOBP, KRR1, CHRDL1, NAT1, SLC39A6, CERS6,
INTS13, AZF1, XAF1, GYPC, RRAGD, DHDDS, CCR2, SCRG1, RUBCNL, TFEC, NEU1, CCL21, SLC16A1, ADGRL3, PMP2, BCL2A1, HCP5, PIPOX, TMEM45A, RSAD2, CD2, FAM162A, EMC2, DNPH1, FOSL1,
CFD, PLEKHO2, RAMP1, CA9, MT1H, TNFRSF14, LY6D, CRELD2, DDIT3, NFE2L3, BTN3A1, KANK1, IL27RA, SAFB2, FEM1C, APOL2, CEACAM6, PPARG, PPIE, RPL36AL, ALDH9A1, CST7, NOTCH2

Link: https://ncbi.nlm.nih.gov/gene/131
